# CPC008 VCAP 6H-ncgc00182393-01-10.0

Organism: Homo sapiens
Source: Enrichr library LINCS L1000 Chem Pert
Set type: genes differentially expressed after treatment with a drug or compound
Resource: https://clue.io/

Up-regulated or higher (197):
AAK1, ABCA1, ABHD2, ACTB, ADARB1, ADD3, ADH5, ADRA2B, AGBL5, AICDA, AK2, AKAP13, AKAP8L, AKAP9, ALDH18A1, AMACR, AMDHD2, AMT, ANGPT2, ANKRD12, APOC1, APOE, APPBP2, ARHGEF18, ARID1A,
ARID5A, ARL4C, ASRGL1, ATG13, ATG4B, ATN1, ATP1A1, ATP1B2, AURKA, B9D2, BNC2, BRIX1, BSPRY, C11orf71, C2CD5, C5, C6orf47, CA4, CASKIN2, CBFA2T2, CBLL1, CCDC91, CCL25, CCR3, CD33,
CD81, CDC27, CDHR1, CDV3, CEACAM7, CEP72, CHAF1B, CHCHD7, CHD7, CHIT1, CLEC16A, CLEC4M, CLN3, CLOCK, CNGB3, CNOT8, CNTN1, COL11A2, COL8A2, COQ8B, CPA4, CRB1, CREM, CRY2, CRYGB,
CRYGC, CSHL1, CSTF1, CTBP1, CTF1, CYLD, DBH, DCAF10, DCLK1, DCTN5, DHRS7, DICER1, DOCK9, DPF2, DVL1, EDA, EHD3, EML3, EP300, EPOR, ERG, ERLIN1, FBXL12, FOXC2, FOXO4,
FUBP1, FUT6, GABRP, GARRE1, GBP2, GDI2, GLP2R, GNL3LP1, GRID2, GULP1, GYG2, H2BC8, H3C11, HADHA, HDAC6, HDGFL3, HEMK1, HLA-DOA, HNF4G, HOMER2, HOPX, HSD17B11, HSP90B1, HSPH1, IFI44L,
IGSF9B, ITGA2, JPT2, JUN, KLHL21, MAGEB2, MAP3K7, MELK, MNAT1, NIPSNAP1, NOP14-AS1, NOTCH1, NPEPL1, NPHP4, NQO2, NREP, NTRK2, NUP62, P4HTM, PHGDH, PKLR, PLXDC1, PLXNA1, PMEPA1, PODXL,
POLG2, PPIG, PPP1R14B, PRCP, PRX, PTK2B, PYCR1, RBM15B, REEP4, RETREG2, RFPL2, RFX1, RITA1, RPA1, RPL18, RREB1, SERPINB13, SIKE1, SKIC2, SLC22A1, SLC27A3, SLC30A10, SLC37A4, SMG7-AS1, SMYD3,
SOD2, SOX11, SPINK2, SPPL2B, SRC, SSTR3, ST18, STIMATE, STX1A, STXBP2, SYK, TAFAZZIN, TCF12, TMEM258, TMEM97, TPI1, TRIM13, TWF2, UBE3B, XBP1, ZNF586, ZW10

Down-regulated or lower (54):
HSPA13, KIF14, KRT31, FXYD7, HS6ST1, NRAS, DEPP1, CHRNA5, CAPG, EGFR, ASGR1, APC2, PRUNE1, STAT5B, JMJD6, ATP2A3, LAMP1, COX7C, OR2W1, CACYBP, CCN1, NR3C2, DEGS1, C6orf62, SKP1,
ALPL, TUBB6, ZNF451, MOCS2, ANGPTL4, EED, YRDC, CDK16, SPATA6, CASP3, OXA1L, ACTL7A, CD63, CD14, BLMH, COPB2, NR3C1, HKDC1, KCNK7, SMNDC1, OGDH, PSME2, DCAF6, ATP8B2, NPAS2,
IDH3G, BCL6, PLD1, ABCF1
